Organism: Homo sapiens
Source: Harmonizome dataset Carcinogenome Chemical Perturbation Carcinogenicity Signatures
Set type: small molecule perturbation
Association: gene-small molecule perturbation associations by differential expression of gene following small molecule perturbation
Measurement: gene expression by L1000 assay

Increased expression (1000):
VPS28, DHX29, CYTH1, NFKBIE, INPP4B, MAMLD1, UBQLN2, DFFB, GHR, MMP2, EPHB2, P4HTM, PLP2, TGFB3, NUDT9, CCL2, BACE2, BTK, NANOS3, PPARG, NR3C1, ABCC5, E2F2, GNAI1, C2CD2,
ST3GAL5, CSK, PAX8, DYRK3, MEF2C, CASP2, TLR6, PRR15L, KCNK1, SH3BP5, RFPL2, OXCT1, NLRP1, SLC6A12, PRKX, RFPL3, TRIM66, COL4A1, HOXA10, CXCL2, ALDH8A1, KCNAB3, GPD1, C1QTNF3, JCAD,
MOK, ADPRH, AGPAT4, TEC, SPTLC2, TIAM1, PLCG2, MAP7, ZNF589, CSGALNACT1, PAX1, CCNG2, ARHGAP24, IGFBP3, ADAM10, MFNG, PIK3R3, TRHR, QRSL1, SNAP25, KPNA5, FGF16, COL14A1, BFSP2, FAM204A,
HBE1, TRPC7, BACH2, DNTT, OLFML2B, PRR3, RHOH, CD180, IGF1, SCUBE2, CBL, ECHDC1, NFKB2, PMM2, SENP7, PDE11A, MBOAT7, HHEX, ADAMTSL4, CHN1, CATSPERG, BBS7, MEST, ADRB2, ADCYAP1,
NID2, DENND3, ITGAX, GJB4, DIRAS3, VPREB1, PPM1F, SIGLEC15, ZNF343, ADIPOQ, TAS2R8, NELFA, HAVCR1, CASQ1, UTRN, CELA3A, GABPA, RAC2, CETP, CARD8, FOXE3, GNGT2, NTSR1, GMEB1, MAPK8,
ETS1, SLFN12, MYCT1, LCOR, RAPGEF3, GJD2, TAS2R4, KCNV2, LRIG2, ZNF493, LRRC15, MED31, PLIN1, SATB1, TLK1, PLPP1, CDKL2, ADIRF, INPP5D, LY86, SLC22A11, PLEKHA6, EPM2AIP1, AQP1, ADAM20,
ZNF212, ADAMTS9, TMC7, LMTK2, OR2H1, GPER1, OSBP2, GAGE1, GJA5, SLC43A3, TNFRSF8, KLK2, CASP10, SRC, TMEM106B, SP140, ADM2, RCVRN, HBZ, WRN, SYNJ1, KERA, SNX13, VPREB3, EPHA3,
ADRA2A, MSH5, PLEC, ENG, SIRT6, CUZD1, PRH1-TAS2R14, LYL1, FZD4, RNF146, ERG, NFATC4, DCAF17, OMD, SLC4A5, MRPS18C, SLC14A2, AMHR2, CLDN3, ADGRE2, SLC14A1, WDR4, BICC1, GOLGA6B, DDX51,
IL36A, ACADL, PFKFB1, CHRND, HCRT, TNMD, LOC128966601, CRIP2, APBB1IP, KLF3, PRDM13, IGF1R, NMBR, G6PC2, BANK1, CCL1, SLC5A7, VWF, PLEKHA2, OR1A1, IKZF1, STARD8, RFX3, TBC1D9, BRF2,
HMGN5, IKZF2, GATD3, SIRT3, C2CD2L, SLC2A11, GRAPL, MYL4, HBP1, CACNG1, BLK, ELMO1, PARP1, CHODL, SLC17A1, PIK3R5, LOC107987479, PHAF1, RAMP3, RRAGA, PPP4R3A, ACSM3, ACRV1, TEX13B, GPR132,
MYL1, ZBTB6, FETUB, UGT8, GPATCH2L, AK8, MMRN2, OGN, PAGE4, FSTL4, COLQ, GP6, BTN1A1, LGI2, STX7, LUZP4, CRYGA, NABP1, MT1E, SOD1, LILRA5, TG, HOXA11, TAL1, XDH,
NMI, TAS2R13, TPM3, CCDC177, KCTD20, ERV3-1-ZNF117, SZT2, IL24, ZNF362, ABHD17B, SLCO1B3, EPB41, GUCY2D, CASP6, IFNA7, FAT4, CCN4, KIF14, NEUROD2, ADAM21, NOD1, SEMA7A, IFNA6, OR5I1, CTAGE1,
PSORS1C1, CYSLTR1, CBR1, SLC17A3, CALCRL, CETN1, LRP2, LHCGR, PFKL, ZNF154, MYL11, FGD2, RRP8, OTC, SLC26A4, CMKLR1, TRPM6, HGH1, CLEC4E, ZCWPW1, KLHL22, KRTAP2-3, DENND4A, APLNR, SP140L,
FOXJ3, MBTD1, PCDHB1, CTNNA3, SLC6A5, PAK1IP1, TRIM38, LOC122526780, OR1E2, CSN1S1, MCPH1, NOX3, PLG, DOK3, LOC100996750, TPD52L1, MSH4, PLA1A, CASP5, FAABTP, C5AR2, GDPD3, MYOF, BMX, BLNK,
BMP6, ARHGEF15, SLC22A13, POLR1F, PRAMEF26, GABRQ, GABRR1, MYL5, TOM1L2, NTS, CYTH4, NDOR1, ATF7IP2, SERPINB9, TBP, CNPY3-GNMT, IKBKB, RRS1, FST, GPATCH3, GRM6, PRKAB1, TSPO2, PTPRB, AVPR1B,
LNPEP, OR2S2, UPK2, TCEANC2, MYOZ1, CIITA, FSHR, GFPT2, MARCHF1, RASAL1, LINS1, S1PR1, CD33, GMPR, IKZF3, CAMK1D, JAK2, CELA3B, ALX4, SPON1, R3HCC1L, IRAG2, INSIG1, TSHR, UNC13D,
CRISPLD2, MECOM, IRF1, CD19, CDKN1C, PKN1, GNAT2, MTERF4, FAM110B, RASSF9, CYBRD1, KIAA0040, HTR1D, RLBP1, PARP12, TCL1B, UPK1A, SCIN, SPMAP2, MIMS2, CA3, SLC22A14, PIEZO2, RRH, SSBP2,
MTHFSD, NRL, OR1A2, ZNF132, SNAP23, OR2B2, KRT35, RPGRIP1, METTL16, CHRM5, BRAF, GATA1, BPY2B, GATA3, ANKRD34C, SLN, DDAH2, QPCTL, ADAM17, TPO, CUBN, TAS2R7, TET3, HDDC2, TACR3,
IL18R1, ITGB3, KCNK2, PREX2, PHC3, AOC2, ITGA10, CD9, CDC14A, ZNF507, ANKFY1, PCDHGA10, SGK3, GTF2IRD2B, ZNF778, RNASE12, DDX10, HPSE, SH3GL2, NEB, TLR7, UNC5C, OR10H3, GMCL1, SLC7A4,
SH3BP2, ATP2A1, SLC6A7, TRPM2, AP4M1, AQP2, CFAP68, MROH7, PCDH12, ADGRL4, TRIM6-TRIM34, DGKI, KCNMB3, TBL1XR1, PRDM5, CDH20, TAF7L, ZNF235, CCKAR, NAB1, NFATC1, TMEM101, KIF5C, RBPJL, ADAM11,
TUBGCP5, HBA1, TNFRSF11B, TCF3, KCNJ15, TMPRSS2, OR2B6, F13A1, LPL, HKDC1, TAF1A, CHRNB1, HHLA1, SASH1, FBXO38, TNFSF11, ABHD11, OR7C2, GTF3C5, PISD, DDX52, IRF5, GALR3, LIPE, SEPTIN11,
GFI1B, ASB7, ASCL3, EMCN, IFNA16, KANSL3, INPP4A, SCN8A, RASA3, TUBA8, KATNA1, MTA2, FBN1, CCIN, COL4A3, ZNF816, CNTN6, CA5B, ZIM2, ZNF227, MCHR1, MILR1, MT1M, PCDHGA3, HPX,
NIPSNAP3B, SLC17A5, GIMAP4, CCDC57, STAT2, SELL, CCN3, LMCD1, LRRC17, TSSK1B, DRG2, LOC124906280, AFF3, JAK3, ZKSCAN8, TAC4, RALGPS2, COL15A1, CILP, NPY4R2, TTC21B, ENO3, POM121, SLC5A2, MS4A1,
OR1G1, CTSO, WARS2, DCPH1, ATPAF2, JADE2, EMX1, RGSL1, OVOL3, CDO1, PCDHGA9, ERN1, APP, CIDEA, TBL1Y, PTTG1IP, TMF1, ACTL7A, AKAP3, TLR1, NEU3, KCNJ16, ZIC4, ZNF747, MYBPH,
ACSM2A, SAMD4B, LARP7, EPHB1, MMP27, CD79B, NSUN7, TRIM10, DUSP21, NDST3, NOL10, PCK1, COXFA4, CAPN11, CTRL, ORAI2, IL12A, DOCK5, PDE7B, CCDC70, SLC66A3, ANK1, CLEC1A, THBS4, ATP10A,
DNAH2, GJA4, PARD6B, SSTR1, CPZ, DRC11, PLSCR2, SNW1, SYNE1, BFSP1, ADAMTS6, BMP8A, UPK3A, GP9, ARHGAP6, SLC16A6, TAS2R3, ITIH5, KLF15, RAD52, TEX28, ZNF225, CNTLN, RASA4B, BTNL2,
PKLR, SIM2, INCENP, SPIN2A, PAPOLG, SPTB, EFEMP2, APOBEC2, IL9, KLF6, ICAM2, GLT8D2, ABLIM3, CEP170, SHBG, BDNF, LGALS13, KRT75, TMEM223, ZNF675, GRIN2D, VEZT, HSD11B1, LIMD1, ATF7,
MBNL1, POM121L2, KCND1, PRRG3, IFNA10, UCN, IL1R1, GLP2R, ZNF215, GSTCD, RHOBTB2, NOP14, TNNT1, CRYBA1, NRG1, NUP214, ZHX2, PNLIP, SCN1B, CFHR5, ADAM30, MTNR1A, TEX12, CD37, BEST2,
PTGER4, CLBA1, PLXNB2, SNED1, F9, MEF2A, KCNA3, HESX1, TFAP2A, PEAK1, PLA2G2A, MS4A5, ST7L, TAAR2, MMP17, PAX7, KRT38, GDF9, SLC12A9, DCAF11, CASP8, LSM2, SPATA6L, HAPLN2, GPR173,
ZFP91, NEK9, PRAMEF12, B2M, OR12D3, SLC25A13, ADPRM, TOP3B, KIF24, ATP6V1D, ART4, SETD4, EFR3B, TDRD12, APOLD1, SLC8A1, PML, CAMK1G, ZBTB20, AMELY, GPR63, RASA4, LEPROT, ADNP, GRPR,
RMND1, OR7C1, LRTM1, SULT1C4, ASF1B, CDX4, SLC2A2, WIPI2, KCNMB4, RHCE, CCT8L2, IFNA21, SLC35F6, PECAM1, MDM4, TRPA1, MYL2, RFNG, ABHD18, ZNF440, CD24, PRDM10, GPRC5B, GRIN2B, GUCY2F,
CLN3, DEPDC5, DOCK10, KLK15, RUNX1, GABRR2, OR10C1, TOP2B, JRK, ITSN1, ZNF592, DYNC1H1, LRCH1, CHRM2, ZNF180, OMP, SOX21, OR1D4, SPATA7, FRMD1, IL33R, FRAS1, CCDC7, PLCB2, OVOL1,
CLDN15, CLEC2D, TMEM156, STEAP4, SNRK, ING4, AGTR1, CXCR1, ODF1, PPEF2, ABL2, MAGEH1, SH3TC2, TASL, LSP1, MRPL20, RNF122, FGD6, TBXA2R, P2RY4, HERC3, MCOLN3, ZNF428, EBF2, PLA2R1,
SHH, INHBC, MRLN, RUNX2, MACO1, VSTM4, LMAN1L, INPP5J, NSD3, DAAM2, TMEM143, MC5R, GPX5, CD48, EPAS1, HTATIP2, CCDC82, IL16, ASB1, MAGEL2, ZNF480, MMP3, SYCP1, CYTIP, HOXB8,
ATXN3L, TPK1, PPP1R1A, HERC4, GJC2, NAV3, SLC10A1, SMPD1, TNR, MLXIP, VPS53, HNF4G, VWA7, PYGM, CRTC1, DSTYK, PSG11, PDK4, TSBP1, FOXE1, ACSBG2, ST6GAL1, CHRDL1, TAS2R16, CYLC2,
DAZL, GLRA2, VENTX, ELOA2, GPR3, ADGRE3, CYP2E1, GPR4, CASR, ZPBP, TEP1, HOXB9, NUDT19, ZNF442, PLA2G6, MAP3K1, PDE12, ATP2B1, SPICE1, DGKA, EZR, PARP11, TBC1D22B, DPYS, ZNF280B,
CDY1, TRIM5, ENTREP1, GJA9, GLYAT, GDF7, MTMR7, SLC13A1, COL8A1, GK2, LOC124903372, RAB4A, NCR1, IRGC, P2RX7, GALNT8, SLC17A2, FAM76A, KRT37, AANAT, TBL2, LALBA, CASS4, DAND5, EDA2R,
HTR1B, NXF2B, DEFB126, TBCA, UST, TSPYL1, IFNA5, GJD3, PTCH2, GATC, OR1E1, ALOX5, OR3A1, DNALI1, FOXD3, PROCR, POT1, GABRB2, FPGT-TNNI3K, SKIL, NOTCH4, TRPC3, PSMD13, DOCK9, NADK,
RPL3L, LAPTM5, ARID4A, NEURL1, PGGT1B, AOC1, GNG13, YAF2, H4C7, OSBPL7, CDK17, FCRLB, SPATA31A3, ACVR1, TFCP2, CNGB3, LAMP5, CCNP, EEF1AKMT4-ECE2, GNPTAB, MAGEC1, GYPE, MAP3K8, SERINC5, KCNJ9,
LRRC3, MSN, NLRP2, PEDS1, HRH4, GUCA1B, DOP1B, PRKCE, TRPV1, PLA2G7, ZC4H2, YOD1, CASKIN2, GP5, POU6F1, OBSCN, FMNL1, STK38, CHMP1B, TBCEL, POLM, KSR1, RCL1, IL5, ZBTB7B

Decreased expression (1000):
ITGAE, MRPS2, SLC7A5, NCK1, GTPBP8, CCNB2, PGAM4, SLC5A6, ACOT9, PPP2R5E, COG2, YTHDF1, ADI1, STUB1, WDR7, MAPK13, FOXO4, CAB39, TNFRSF21, GNAS, ARID5B, HAX1, CCNB1, JMJD6, DUSP6,
LYPLA1, TXNDC5, LRRC59, CALM3, NCK2, OXA1L, RPS6KB2, UBE3C, FCER1G, PSMD10, TBC1D31, EXOSC8, G3BP1, TEAD3, TEX2, DFFA, HMOX1, AKAP8, UBE2Q1, DYNLT3, CARD9, NRIP1, CETN3, SCCPDH, TPI1,
SPEG, CASP3, ATG9A, MAPK6, P4HA1, CHST7, PITPNC1, SUV39H1, RPS6KA1, CKS1B, RNF103-CHMP3, KRT5, MRPL9, BLMH, TOMM40, BCAS3, GSTM2, IRF3, MARK1, CNOT7, RNF113A, MAP2K1, GNA12, UAP1, VPS8,
AVEN, PRTN3, PODXL2, SSTR5, CST7, NCKAP1, CSTA, DNAJC9, MCOLN1, ACLY, FBXL12, FGFBP1, AZU1, M6PR, TBCB, POGLUT1, NPTN, MTX1, CEBPB, HRAS, DPP3, MATK, CERK, MTERF3, NUCKS1,
SRPK3, MAP1S, S100A8, MALT1, TNFAIP3, SEC61A1, SMPD3, TBX2, CKAP5, AGAP1, GPC1, RABL3, LBR, POLD1, B4GALT4, ALDH9A1, ANXA8L1, DDX41, CLTB, PTDSS1, CLCA2, GYG1, CD7, SUCLG2, CYP2W1,
DSCC1, PRR7, THAP10, NDUFA9, PDLIM2, MOGS, SLC25A36, SPATS2, MTMR6, KLF5, P4HA2, LRRC49, EDEM1, PRKAB2, PHKG2, CLPP, YIF1A, SLC31A1, NCAPH, COL17A1, DNMT1, PRPSAP1, GSK3B, ZWILCH, MRPS7,
SLC31A2, ANKRD46, SLC38A10, ACOT8, ADNP2, PIPOX, ANAPC1, IDH1, UCKL1, CCND3, SYP, KPNA3, MAP3K6, RUSC1, PMF1-BGLAP, IMPA1, USP39, FUT1, KDSR, UNC13A, SPDEF, SLC6A15, AMZ2, KATNB1, TCEAL4,
SPRY2, CALML5, PLEKHA1, RBFA, YARS1, IFRD2, TARS2, ELOA, JOSD1, MTRR, ANKRD11, PIAS3, MREG, VASP, B4GALT3, GGH, TUBB4B, CD3D, IRF6, TMEM50A, VPS45, FRAT1, RAB1B, VPS72, NME4,
SRPRB, BNIP3L, CBX4, PHF21A, CASZ1, IARS1, PPP1R13B, RHOT1, PTPN3, NUP205, LY6D, OSBPL1A, CLOCK, MED21, IFT52, USP5, USP4, RYR3, TXNRD3, AKTIP, ADORA2B, S100P, GRPEL1, USP36, CAPN15,
ZDHHC24, TBC1D9B, KPNA2, DEXI, REPIN1, CSNK1G2, TMEM45A, IFNGR1, PACSIN3, ADIPOR1, ZNF512B, ERLIN1, CCNA1, CTPS1, ABITRAM, HEATR6, KCMF1, NDUFS1, PIK3R1, TBC1D10C, UBE2W, UBL3, SRSF7, ABCA5, CTSW,
ALOX5AP, FOXJ2, TUBA4A, GYS1, SACM1L, KIF2C, LZTS3, VAPB, ATP4B, CERS6, S100A9, SH3GLB1, INPP5F, HSD17B12, ABCE1, SEC16A, RLIG1, GOLGA6L9, SMURF2, SLC6A14, GOLPH3L, CEP192, EMC9, RCE1, PPDPF,
RLIM, PPP1CB, HAGH, RSBN1, COX17, ACP6, ELANE, PLOD1, OBP2B, ARPC2, PDGFA, CXCL8, CAMLG, TERT, AP3B2, PPM1G, HIGD1A, MRPL33, RABGGTA, PAEP, TFRC, EXTL2, HSPA5, TMEM177, GMPPA,
YEATS4, PCYT1B, MLF2, CD8A, SEC61B, CRELD2, CDK5RAP1, SLC1A4, CYB5R3, BORCS8, PRAF2, RNASE2, PLTP, BCS1L, RAPGEFL1, PPP1CC, FNBP1, KIF5B, GSTA4, KLF4, LRP5, PABPC3, ELAVL3, SEC24A, CCL20,
MYO10, CTSC, FBXO3, DHX16, NLRP2B, HEATR3, SAP30L, MTHFD2, WIPI1, PALLD, CEBPD, PABPC1, NBAS, PPT1, DSG2, SCML1, MPHOSPH6, SMIM44, SPATA20, TCN1, ATP6V0C, CRY1, RPIA, SIGMAR1, COPS7B,
GRWD1, OS9, CGREF1, MANF, LTF, ADD3, UCK2, ZBED8, WASF3, ITPKA, NECAP1, PMPCA, HPS6, TRPV2, DENND10, OCRL, ZBTB38, NACC2, SAP130, PEX19, CAPZA1, RNF139, AUNIP, TACC2, TWF2,
GABRP, LAD1, TAGLN2, SCPEP1, BNIP2, NDUFS2, MSRB1, GGCT, TACO1, VPS51, PTTG1, TIMM9, DHPS, HGS, ENDOG, FOXK2, TMEM254, GTF2E1, RING1, PACSIN1, EPHX3, NARS1, GZMB, VOPP1, STAP2,
CENPT, CTTN, DHX32, NCSTN, OPTN, JUN, ANP32E, PRDX4, CKMT1A, EHF, SLC35G2, DDX47, PPP1R26, KIFBP, MTDH, SV2A, AQP3, TMEM258, KRT14, ZNF148, GZMH, SSR4, NUDT15, UBAC1, CDPF1,
DMAC2, CYP4B1, BTAF1, CCDC85B, INSIG2, TTK, TNNT2, CDC42SE1, ZNF205, SLC25A14, ZNF133, IL32, CTSG, PCBP3, COL21A1, ZNF646, CBLIF, DNAH9, ARL6IP5, ITGB2, METTL25B, SF3B2, TSR3, PROM1, FNDC3B,
DNAJC13, STN1, PDZD8, ACTR1B, MXRA7, MEX3C, ZCCHC10, ANTKMT, APEH, LOC124905557, CCL5, HOMER2, ARF3, ASCC3, HERPUD1, S100A3, PITX1, ROBO1, LYZ, BMS1, CEACAM5, KIF2A, FRAT2, SDC2, PRSS12,
GNG5, YRDC, RGS4, DSG3, HYOU1, YME1L1, DCAF6, RALY, NAA10, SDHC, ZC3H7A, CDK8, ANKZF1, GOLGA8A, ACSS3, SSBP3, MLC1, PPP1R11, CTSF, ALDH18A1, UQCRC1, TESK1, ACTN1, SMC3, P2RY2,
LOC124904942, WSB2, SRSF6, EXOSC4, KRT6A, FGF14, ACTL6A, TMEM39A, SPTSSA, ZBTB16, AZIN1, CEP350, SLC7A1, EIF2D, IGF2BP2, IL2RB, MEA1, VTA1, HIRIP3, MTCH1, MOSPD1, PDE6D, KRT3, MAP1B, S100A7,
APOO, ENSA, SLC25A6, VCPKMT, ADAR, TUBB2B, ALDOC, PEX11A, WBP2, CFAP20, SKIC2, SLC26A6, BCL7B, ARL8B, TBL3, PCYT2, GALNT1, TYROBP, VAMP7, LMF1, DNAJC24, RAP2A, RTN3, INSM1, APRT,
LCK, RBKS, LAMB3, KLRF1, LBHD1, NOL11, WBP11, LZTFL1, DNAJB9, PSME3, APBA2, NR1D2, NFS1, TRIM44, NECAP2, SART3, ESRP2, TNPO1, IL1RAP, TOP1, CKAP2, GLOD4, SERP1, JTB, ZNF324,
VPS33B, SYNGR2, RNF138, AACS, CUTA, GNA15, PTMS, IDH3A, UROS, ENTREP3, DET1, CENPS-CORT, OSTF1, PTGES2, ISOC1, MYO6, CNOT2, TMEM53, MRPL34, RFC3, RAP2C, NPPB, ZNF629, PARP4, KLHL21,
RBL2, LRP6, NUDT1, KLRB1, WDR82, PPRC1, PLAT, ZFAND1, UFC1, CXXC1, CCDC181, ZYX, ZNF580, SEPSECS, NDUFB2, ZNF281, SLK, CIAO3, NDUFA1, LPGAT1, BBC3, SUCO, GZMA, KCTD12, RPN1,
NIF3L1, DPYSL2, SMAD5, AOAH, SCT, ELOVL4, COX7A2L, NUDCD3, PCBP4, BLVRA, MORN1, PLEKHF1, SAP30BP, SLC25A5, EIF2AK3, PIGN, BEX3, ARMC6, CHAMP1, BPI, PLPPR3, DENND1B, CEBPE, NUP153, MRGBP,
FADD, PARP2, JAG1, MIS12, TSPYL2, RGS1, MDH1, SLC2A8, IGSF3, DEFA4, RYK, FAT2, SRD5A3, VPS37C, TMED1, ZNF750, CCNH, SDC4, MYCBP2, MRPL37, FEM1B, MCFD2, ZNF395, GDPD5, LOC127933115,
CLPX, ECSIT, MAP3K3, NAA60, FCN1, PMS1, SNAPC2, ZNF410, GNLY, ZFR, CCDC59, SERPINB4, LDHA, NDUFV1, F3, MECR, SFI1, PPA1, MED13, DPP8, PRKCD, PIP4K2A, TAF7, PRNP, ERO1A,
PCGF1, SSR1, PWP1, NDUFA7, SLC27A5, MYL7, UBA5, MAP9, TOB1, NRBF2, RSRC1, ETV5, SMG8, PRRC1, ATF6, CNPY4, CDK5RAP2, SNRPC, SRMS, POLA2, RABIF, CACNB3, TK1, PPIP5K1, TSKU,
NELL2, G3BP2, KCNF1, PDGFRA, SFTPD, PELO, USP1, PSMB10, EIF4G1, HDAC3, RPN2, CARS2, PDHB, METTL17, PIMREG, TGFB1I1, EZH2, RAB38, TMED9, BBX, IQCC, PDIA6, RAB5IF, ARB2A, RAB26,
MRPL4, USP9X, MRPL30, LOC112694756, AP3D1, TATDN2, PSMA5, NFKBIB, ADAM8, CORO2A, BCHE, HOOK1, XPOT, MYDGF, ABCB7, AP3S1, TUBB6, PHKA1, CAP1, RPL39, XCL1, TBPL1, CYCS, FKTN, TPX2,
KANSL1, KIF23, AGBL5, GPHRA, DYRK2, LUC7L, DSC3, CXCL6, NTHL1, GOLGA8N, RITA1, SMG5, AMT, CXXC4, H2AZ1, EIF4B, DHRS7, ANKEF1, PIEZO1, TNIP1, PSMD12, BRD2, LARP1, PIGZ, ROGDI,
KDELR2, AEN, HCCS, MID1IP1, ARMCX6, PABPC4, RIMS3, FASTK, SLC25A32, IPO4, FGG, TRAP1, USP25, RNF5, DCTN3, SRPK2, ITGAM, KRT6B, ATP2C1, AOPEP, MAP3K4, ANXA11, IQCB1, PIGV, PPFIA3,
CDHR1, RAB5B, FAM193B, PITPNM1, RPL23A, GPR87, PFDN2, PBX1, ARMH3, EIF4H, AGK, MAGED4B, PRRG4, MORF4L1, MINPP1, NGF, CDKN2B, MRPL23, DUS1L, PDHX, TIMM44, PIR, SQLE, SLC25A10, RFXAP,
FAM53C, CENPB, CHCHD7, IMP4, DDX3Y, OXLD1, APBA3, PPIB, ENAH, DCPS, TOR1AIP1, MANSC1, SESN1, MS4A3, KLHL36, PER1, EIF4E2, NCKIPSD, TRAK2, PI3, HAUS4, SNRPB, RPRD2, CXADR, REEP2,
CHAF1A, FTSJ1, APMAP, IDH3G, B4GALT7, SDF2L1, ACAP1, FRS2, NACAD, MLEC, TIPRL, RNF34, SPRY4, SH2D4A, TUBA1A, CKAP4, CNDP2, DEF8, TAX1BP3, ZNF571, SUSD4, ITGB1BP1, PDPK1, TDRD7, RPL17-C18orf32,
RGS9BP, LMO4, NELFE, FAM162A, MICALL2, AP2S1, PDLIM4, LUC7L2, FAM131B, STAU1, PITRM1, GOLGB1, WDR12, XPO1, SS18L2, TUBA1C, PPOX, HINT1, PTPRZ1, ZNF219, GOLGA2, S100A14, MUS81, CD160, PLAUR,
CERS2, MACROH2A2, H1-0, HSPA9, DBF4, TMED7, PPP6C, DUSP2, SEL1L3, SNAI2, GKN1, IDE, MAIP1, NCAPD2, ARNT2, DBNDD2, SF3B4, SAC3D1, RACGAP1, PGK1, SMC1A, ZNF32, RPL18, COQ3, MRPL58,
ETHE1, MAGI1, CRYZ, IL2RG, SLC25A3, SRD5A1, SARS1, IFT81, TSPOAP1, FILIP1L, COPG1, HSPA14, GRN, CS, PLS3, MVP, SCGB2A2, SUB1, TUBA1B, NANS, TM9SF3, CBY1, ARL2, SLC39A4, B4GALT5,
PGAP3, KLF10, DYRK4, GSAP, DAD1, NUP85, DERL1, SFXN3, CHGB, PGLYRP1, ARHGDIA, PINLYP, PDIA3, AKR1A1, FAM222B, RPS23, MST1R, GID8, UBN1, SLPI, TSEN2, STAU2, POLE3, LNX1, DNAAF5

Set: CRCGN014_HEPG2_3H:N04
chlorobenzene 39.6 um perturbation at 3 h in HEPG2 (Carcinogenome)
